Organism: Mus musculus
Source: Enrichr library RNAseq Automatic GEO Signatures Mouse
Set type: genes differentially expressed between conditions of a GEO RNA-seq study

Up-regulated or higher (250):
2510009E07Rik, 5730409E04Rik, Abca3, Abcc9, Abcg1, Ablim3, Adgrf5, Akt3, Amigo2, Ankrd50, Apbb2, Aplp2, Apold1, Arhgap31, Arhgef12, Arhgef28, Arhgef5, Arl4a, Asb11, Asb4, B3gnt3, Bag3, Bcr, Bmpr2, Btbd7,
C130074G19Rik, C2cd2, Ca5b, Cavin1, Ccser2, Cdc42bpa, Cdh13, Cdh5, Cebpd, Cemip2, Clic4, Crim1, Crybg3, Ctnna1, Ctnnd1, Cttnbp2nl, Cyb5r3, Ddit4, Depp1, Dnaja4, Dnm3, Dock9, Dpysl2, Ece1, Efnb2,
Ehd4, En2, Endod1, F11r, Fam43a, Fbxl17, Fgd5, Fhip2a, Filip1, Flt1, Fndc3b, Foxo1, Fscn1, Fyn, Fzd6, Gab1, Galnt15, Garre1, Glt28d2, Gm10709, Gm12591, Gm15459, Gm5805, Gm7334, GM9747,
Gopc, Grk5, H3c14, Heg1, Hip1, Hipk1, Hivep1, Hivep2, Cpd, Hoxb3, Hoxb9, Hspb1, Ids, Igfbp3, Inhbb, Itga6, Jak1, Jam2, Jcad, Elk3, Kcnq1, Klf3, Klf7, Lats2, Ldb2,
Ldlrad4, Lgals9, Lims2, Lix1l, Lrch1, Lrch3, Lrrc32, Lrrc58, Lrrc8a, Lrrc8c, Luzp1, Macf1, Mall, Maml2, Map4, Ebf3, Marveld1, Mast4, Mecom, Meox2, Mfap3, Mid2, Mmp28, Mmrn2, Mog,
Msn, Mtus1, Myadm, Myo1d, Nck2, Nepn, Nhsl1, Nptx1, Nudt4, Or8b53, Pakap, Palmd, Pcdhb17, Pcna-ps2, Pdcd6ip, Pde8a, Pdlim1, Pdzd2, Peak1, Pecam1, Pgm1, Pgm5, Phactr2, Pik3r1, Plekhg1,
Plk2, Plvap, Pmepa1, Ppfibp1, Prdm1, Prkch, Ptpn9, Ptprb, Ptprk, Pxdn, Rai14, Ralgapa1, Rasal2, Rasd1, Ret, Rhob, Rhoj, Rnf125, Rnf185, Rnf213, Rpl31-ps16, S1pr1, Sash1, Scarb1, Schip1,
Scn3a, Sec14l1, Sec24d, Sec31a, Sertad2, Sgk1, Sh3bp5, She, Slc22a23, Slc23a2, Slc43a3, Smad1, Smad3, Smarca2, Sncaip, Snrk, Sntb2, Sox17, Sox4, Sox7, Sp1, Sparc, Spats2l, Spop, Spry1,
Spsb1, Sptbn1, St3gal2, Stard13, Stard9, Stc1, Stx2, Stxbp1, Synpo, Tafa3, Tbc1d30, Tcf4, Tcim, Tgfbr2, Tgfbr3, Thbd, Thra, Tie1, Timp3, Tjp1, Tmcc3, Tmem252, Tprg1l, Trp53i11, Tsc22d1,
Tshz2, Tshz3, Tspan2, Ttbk2, Ttc7b, Ttc9, Txnip, Ubxn10, Ulk2, Upp1, Vim, Wscd1, Wwtr1, Xiap, Ypel2, Ywhah, Zbtb4, Zeb1, Zfp1005, Zfp174, Zfp389, Zfp521, Zfpm2, Zfyve9, Zkscan7

Down-regulated or lower (250):
Irf4, Wfdc3, Aldh1l2, Arap2, Pou2af1, Esyt3, Mzb1, Gm15644, Chd5, Ss18l2, Cep43, Ighv1-64, H2-DMb2, AC125149.3, Tfap2b, Chsy3, Sema3c, Igkv5-43, Igkj4, Klhl14, Smoc1, Cripto, Gm9521, Aff3, Iglv3,
Gp9, Slc5a2, Gm44511, Sgip1, Fkbp6, Nopchap1, Noct, Dgkg, Gsta4, Bcat1, Ca6, Cxcr5, Mapk13, Slc26a8, Frk, P2ry1, H2-Ob, Map7, Gm17087, Ralgps2, Iglc3, Phlda1, Igfbp6, Shb, Rgs18,
Cd55b, Igkv6-15, Tuba4a, GM9864, Ank3, Igkv6-20, Dpp4, Cnnm1, Agtr1b, Sox11, Ms4a1, Tafa2, Fgl1, Chrm3, Pde11a, Cd2, Fcrla, Fcrl1, Wdr31, Gpr135, Gsta1, Haao, Echdc2, Gm19024, Tmeff1, Rorb,
P2rx1, Gm6161, 1700028B04Rik, Grid2ip, Il1rl1, H4c16, Acsbg2, Gm6644, Wnk4, Stx11, Igkv5-39, Cimap1c, Rnase6, Lrrc8d, Ccdc69, Tunar, Sp110-ps1, Gm10988, C1qtnf3, Sfrp2, GM10040, Impg2, Cd74, Cxcl5, Insc,
Dnah7c, H2bc4, H2-M5, Tmem40, Cd24a, Stk26, Ano3, Gsta2, Gstp1, Tpd52l1, Tubb1, Ptges3l, Tbc1d10c, Blk, Ighv9-3, Vcp-rs, Tph2, Cd79b, Cfap74, Ano2, Rab17, Syt4, Sell, P2ry10, Xlr3c,
Kcna7, Ogn, Ppbp, Traf3ip3, Ttll9, Aire, Otos, H2-T27, Orm3, Chadl, Slc25a13, 9330132A10Rik, Rxfp3, Adamts13, Gm10250, Rsph6a, Gm7293, Prkg1, Gm28551, Napsa, Prtg, Stat4, Slc2a3, Cnih3, Il5ra,
Ptgdr, Gm9790, Gm12890, Bnc2, Ighm, Nfe2, GM28372, Dock3, H2-Eb1, Isy1, Ctse, Neto2, Gdpd2, Meis2, Slc6a19, Cdh19, Slc2a5, Kmo, Gm8369, Med12l, B3gnt5, Steap1, 4930447A16Rik, Gm4724, Fcmr,
H2-Aa, Treml1, Pcolce2, Slc38a6, Igkv2-137, Sorl1, Gpr171, Trim71, Hsd11b1, Comp, Bank1, Pbx4, Zfp575, Gm12516, Arsi, Gm2673, Vgll3, Igkj5, Cr2, Bri3bp, Or55b10, Igkv10-94, Abca12, Rab3gap1, Shc3,
Igkv8-30, Gm8668, Igkc, Sbk1, Pax3, Igkv17-121, Scd1, Ereg, H2-Eb2, Muc2, Gm9923, Xrcc5, F5, Gm3298, Gm15455, BC094916, Arfgef3, Macroh2a3, Flvcr2, Ces5a, Glrb, Ripor2, Ighv1-53, Rab38, Klhl30,
Scn1a, Ca12, Igkv3-4, Cpne4, Ptgis, Satb1, Serpinb2, Cytip, Lypd6b, Gm43615, Ighv1-80, Krt83, Tnfaip6, Igkv8-19, Tlcd4, Acp3, Cd19, Treml2, H2bc26, Ncald, Patj, Slc6a4, Igkv4-57, Iglc2

Set: Rnaseq B16F10 Melanoma Cd31 GSE145201 1
Study: GSE145201
